Organism: Homo sapiens
Source: Enrichr library L1000 Kinase and GPCR Perturbations
Set type: genes differentially expressed after knockdown, knockout, mutation or overexpression of the named gene
Resource: https://clue.io/

Up-regulated or higher (300):
ABL2, EDRF1, FOXD2, ANKLE2, SFSWAP, HNF4A, NPPC, TRBV10-2, LOC100131532, PICK1, ADGRF1, RPS2P45, AVPR2, SLC25A40, SF3A3, RTCA, DNAJB1, PRKN, CRACDL, KLHL35, MUC1, ETV6, BOK, PGK2, ZCCHC14,
NOC4L, ANGPTL7, MATN1, HSPA1A, IL36G, GFOD1, FOXO4, CRHR2, ACOX1, SLC25A42, ZNF771, POLR3C, RRP8, OR7E24, PPP2R2D, TONSL, MLLT11, ABTB2, SAP30BP, TMUB2, GFRA2, CLN8, IL11, RPL10L, GPR39,
SP2, EBF2, KNL1, PHKG2, BLZF1, TFIP11, KISS1, PIWIL2, DNM1, PPP2R5B, XIAP, UBFD1, LRRN2, ZNF205-AS1, TP53BP2, ITCH, PARD6B, LOC100287483, RBP3, FSCN2, C1orf35, FAM3A, LDHC, IRGC, MC3R,
NPHP4, GLRX3, GMNN, FAM66D, OR7A17, C6orf47, PRKCA, SOCS7, CGRRF1, RRP12, SMNDC1, KCNJ4, DNTTIP2, ARID4B, VPS13B, CCDC186, DHDDS, LARGE1, SPTAN1, TLE6, BLTP3B, PCDHA3, ASPHD1, EPHB2, GNAT1,
CDC14A, FASTKD4, HMOX1, GNA12, SMURF1, FNDC8, ZBP1, PI4K2A, EXTL1, CRYBG2, NFKB2, COL11A2, GRIK4, BRSK2, SLCO1C1, DDX43, LIM2, RNF40, CPLANE2, MSI1, CEBPD, NCLN, TAF5L, ECE2, BRAP,
SPP1, LPAR4, RORB, CPLX2, NXF1, MC5R, LPAR2, H2BC11, RNF25, FHL2, RBM34, GOLGA8G, C5AR2, LMBR1L, DCAF13, SMOX, TRPM8, OSGIN1, POPDC2, DVL3, ZNF3, TIAM1, TRPV5, KLHL20, GPKOW,
POU6F1, SOX1, TRBC2, FAM182A, ZNF221, ADCYAP1R1, LDHAL6B, PAK1, ATXN7L1, CDKN1A, HSD17B10, CLDN14, GDF11, SETD2, THOC5, PLA2G3, PSMD4, FOSL1, TNK2, KCNJ14, TLX1, GAB1, HGC6.3, OXSR1, PPARA,
CIRSR, RPGRIP1, AANAT, TRPC5, P2RX2, IL23A, PDE6A, ACTL7B, LINC02249, FZD9, VWA7, CRYBA1, MTNR1B, ZNF460, EXOC7, TP53BP1, EGF, ABHD4, GLP2R, SEMA6C, PAFAH2, CERK, B3GALT5, KLHL18, INSL6,
BTN2A1, OVOL1, ACR, IKBKE, DMRT1, AKAP13, B4GALNT1, FASLG, USE1, PPY2P, PROC, NEU2, UTP25, OR7E19P, TTC22, ZNF668, ADCY1, MED8, SLC49A3, ZNF484, OPRD1, SLC22A13, TSKS, CARD14, FAM215A,
TMEM97, C14ORF56, LY9, DGKE, GRM5, TMEM238L, LINC01711, TLX3, RAP1GAP, BAG3, KEAP1, HIVEP2, NEUROG3, KIF25-AS1, SQSTM1, PTK6, CADM1, PPAN, LCAT, PPFIA1, PHF1, EVA1B, WRNIP1, XCR1, TXNRD1,
PLAUR, BBIP1, JMJD6, NUP88, SLC4A1AP, CHRNA4, RASAL2, SHANK1, CBR3, SHCBP1L, PSD, RNF121, COL19A1, CYP19A1, HUWE1, UBTD1, BAIAP2, AP4E1, PRKACG, PRPS1L1, GSG1, LY6G6E, NOS2, PSMD2, RNF216,
NTSR1, MKRN3, PCDHA10, YAF2, H3-4, ZNF276, ULBP2, NF2, CLIP1, STX4, HTR1A, KRT85, XYLB, CT62, IGLV6-57, RAB11FIP2, CD2BP2, HOXD9, PHLDA2, EIF4G2, GALR2, MYH15, ZNF267, WNT6, DRAP1

Down-regulated or lower (300):
NDUFA2, STAT2, CDADC1, LOC100507164, HAUS5, CD320, FLJ11292, TSPY1, STK25, IFNA2, VPS16, ZBTB14, LMAN2, LOC100131510, LPAL2, LOC51145, LUZP2, NKX6-1, CHAT, FGF6, LOC730227, NOS1, PRAMEF11, ART4, PLA2G1B,
CPS1-IT1, COQ4, MTMR7, INTS3, RPL37, TOPBP1, GPX5, SLC12A4, DHODH, HS3ST3B1, GJB4, LOC100272228, RPS3A, ZNF253, FANCC, OR2B2, KIAA0509, P2RY4, KRT38, ENOSF1, ERCC4, CLASP2, FAM224A, HRH2, HPSE2,
RFX3, RPL27, SYPL1, MTMR8, EDA, CHRM5, FSTL4, GSTCD, SLC19A4P, ADRA1A, TMEM209, EFCC1, LOC100134713, TAF7L, RPA1, BFSP2, CNGB3, PML, GCNT4, TLL1, WNT16, NPY2R, PCDHB1, CNNM1, F2RL2,
RPS13, ASIP, ABO, WNT2B, CD5L, KCNK15, IAPP, OR2H2, RSPH14, PPP2R5E, DDX28, ART1, RPS18, SIGLEC5, ACADL, OPRL1, CFHR4, B3GALT1, SPTLC3, BIRC5, OR3A1, DNAAF8, BUB1, RPL34, ANKS1B,
SLC9A3, MBNL2, CYB561, QSER1, TMSB10, RPL32, IFNA5, CAV3, RNGTT, PDS5A, MYCT1, SRSF1, CASR, RAB3D, PRDM9, THAP3, PLD2, COL4A3, MAP3K10, LILRA5, TRMT61B, GSTA3, SLC19A3, RFPL1S, ELOA2,
IKZF4, MYO15A, GNPDA1, SPRYD7, RAB28, DMC1, THAP9, HTR1E, NUP85, JPT2, USP22, IFNA17, HTR2C, CYP2A7P1, VPS13A, IARS2, DDB2, OR1A1, CCDC102B, MIA2, ARMCX4, CDON, CYP4A11, ICMT, TTPA,
NPVF, MCF2, MUC8, HNRNPA3P1, RGSL1, LOC100131298, IFT22, PRRX2, TP53, PLK4, SLC25A17, SLC5A7, KCNC3, TAS2R7, SCAI, NR6A1, TAF6L, LMO1, CFL1, RAPSN, NSUN7, ATG2B, KIR2DS2, THPO, UGT2B4,
CT55, DYRK1A, NCAPG, AKAP5, RASGRF1, NUP188, TBX6, DENND2D, RPL9, DGCR5, BTNL2, FRMD8, AURKA, S100A13, SRRM1, LOC57399, RPL13A, RPL23A, DTNB, MTFR1, MBOAT7, CALCR, ASMT, GNB1, SPINT3,
RPS24, HR44, TUB, CEP135, RPL5, ELK1, POU6F2, ADAM5, C3orf36, RPS4X, ZNF335, INSL3, LMAN1L, TTLL5, ZNF613, ABCB11, PRDM13, TBC1D2B, HDGFL3, CNTRL, MASP1, CRK, TBX10, CROCC, CDC25A,
ZNF783, TIMELESS, CTRC, CDCA8, PREX2, KRTAP1-3, SPDEF, PYGO1, SPG21, HECW1, GPR75, ITSN1, SLC66A3, TOP3A, GLP1R, RHO, C22orf46P, S100A6, SLC25A30, MBL1P, KLHL29, ZNF467, GLOD4, IGHG1, SLC8A1,
ZSCAN12, RAD51, KLF8, RPS12, KIR2DS1, GNG13, LUZP4, H6PD, MOSPD2, KLK15, MAP7D3, FLJ20712, LRRC40, RPS29, ANKRD34C, FGF22, NADK, SLCO1A2, FOXE3, WDHD1, TCF20, OR52A1, SLC25A16, CNR2, CENPA,
SLC25A14, APBB1IP, SLC35A1, PARG, IL1RAPL2, GATA4, DRICH1, SLC24A1, GRM1, CATR1, GPR21, PSMD5, LMTK2, ANP32CP, CHRNB3, ZNF480, NEUROD4, ERP44, DDX10, RPUSD2, SEC14L3, ANAPC13, TAS2R16, KCNJ13, RPL7A

Set: EPHB4 knockdown 96h HT29
